Organism: Homo sapiens
Source: Enrichr library RummaGEO DrugPerturbations 2025
Set type: genes differentially expressed after treatment with a drug or compound
Resource: https://rummageo.com/

Up-regulated or higher (1626):
CALU, HSD17B4, MRPL33, EIF3H, RBAK-RBAKDN, FZD6, PBX1, SOD1, JUND, MSRB2, COLGALT2, THG1L, HOXC8, NEUROD1, PPA2, IGFBP5, CCDC112, CNKSR2, RAB11FIP4, RNF44, CYCS, CCDC160, TENM2, NSA2, CD99,
COX7B, SLC35F2, KLF3, DTWD2, TMCC3, CADPS, VSNL1, TMEM14A, PIP4P2, COX5B, CORIN, FCHSD1, KRT81, KCTD4, CNOT6L, ACTN4, GALM, ARLN, PRRC1, CDK14, LGR4, SYT1, RPL28, GPC6, NDUFB9,
EEA1, UBA52, LAMA5, C12orf76, MDK, NMU, HHAT, CXXC4, C4orf33, GATA2, SFT2D1, LRP8, CELSR2, HS3ST3B1, RPL23A, COX6B2, CACNG4, MARCHF1, SCG2, SLC44A1, CALM3, ENDOD1, WWTR1, TMCC1, COL11A1,
MAGEA6, CERS1, MYNN, NBAS, WDR41, ARHGAP5, MTCH2, CRTC3, CDRT4, STON1, DNAAF5, NT5DC3, PSMD2, UBE2F, CADM4, TACR1, RPS25, KDELR2, TMTC1, SAMD9, KATNBL1, TFB1M, PHC3, SNX18, ECT2,
N4BP2L2, POSTN, TUBB2A, ZSWIM6, DNAJB14, AP1S2, STON2, SEMA6B, CD37, TRPS1, B4GALT5, LDLRAD4, RCC2, STRN3, USP13, RIPOR2, GART, CDCA7L, TMEM87A, TNNC1, BLVRA, TSPAN13, GPN1, INSYN2B, FOXG1,
ZFP36L1, PEG10, PGM1, SLC66A3, CHST1, STX8, GRIP2, FAM177A1, MAPK6, ANXA4, SKAP2, CHRNA9, TXNDC17, IL21R, LFNG, HOXC10, SELENOW, MICALL2, TFCP2, GRSF1, TMEM167A, ARFGAP1, ZNF227, CPNE3, MIOS,
AKR1C2, PLAT, GSE1, PTGES3, ZNF639, TMPRSS15, CDC42BPB, KMO, GNPDA1, PRPS2, QKI, TNFRSF10A, DHRS7, UQCRFS1, NDRG1, RETREG1, GSTA4, CRIP2, CBR4, MAGEA3, ALKBH5, CXXC1, HOXC4, NUDT1, TYMS,
RPS19, GLIS3, MEGF8, IFI27L1, RPS21, COX11, GOPC, HADHB, LRRFIP1, LDLR, CCDC88A, DIP2C, RACK1, FGF13, ABCC5, ELAVL2, AP3S1, EPB41L3, PECR, GALK2, CLIP4, CEMIP2, NCK1, SLC1A3, MAD2L1,
TNIK, TOP2B, YEATS2, MLLT11, FOXC1, ZNF703, LINGO2, RNF114, TENM3, CXXC5, COXFA4, CDH11, CNKSR3, MAGI3, LAMA4, LTF, HSPH1, PLAGL1, RPL39, LPIN1, ITGB8, TCF7L1, DYNC1I1, TM2D3, PRDX5,
ANXA2, MARCKS, DRC9, RPL26, FBXO32, EXTL3, CDKN2D, NDUFB4, EPB41L2, HIVEP3, SREBF1, CDK2AP1, ACTG1, FAM53B, PGRMC1, FAM168A, ARL5B, NHSL1, H1-3, RAB6B, REPS1, ZNF146, LPCAT4, ZNF697, G2E3,
TMED3, HDGFL3, ECE1, SSX2IP, DHRS2, GPD2, USP9Y, LMAN2, IFFO2, SOCS3, PDZRN3, ATP5PB, CCT8, PPP1R2, RPS15A, LEF1, ARHGEF4, KHDRBS3, GRK3, SLC16A1, GDAP1, FGF5, AKT1, NPC2, PSRC1,
VAT1L, CTBS, FABP7, PRKAB2, CERS4, SLIT2, MAGEA2, THAP4, YWHAZ, TMED7, PAPSS1, HOXB9, SHC4, ZMYM2, COX6B1, ANO7, POPDC3, FKBP14, RCOR2, GGCT, SOX3, INPP4B, JADE1, RAB10, TKT,
CEND1, VIM, MOXD1, ZMAT3, PADI2, SOCS2, SLC4A3, BACH2, ZFP28, NRG1, RPS17, TZMP1, FBXO45, EID1, HYAL2, PCDH18, NBEA, SNX7, MRPL32, ZNF365, RPL22, SMAGP, IER5L, EGLN3, MED12,
APBA2, GATA3, MRPL19, LRRC8A, HMGB3, VSIG2, ARL15, NLGN4X, LAMTOR5, LYN, EHD4, SNAPC1, EIF4H, PCNX1, PRSS23, DPH5, L3MBTL3, VDAC1, SLITRK6, SLX9, CLEC18A, ACSL3, USP42, TUBB2B, CCZ1B,
ADGRV1, TMLHE, RPS7, UPRT, DHRSX, KIF3C, PLEKHG1, PAQR3, HS2ST1, WNT5A, TPST1, GPR173, GALNT6, MRPL44, RPS11, RPL7, CADM1, SMARCA5, DNAJC12, HNRNPC, RRM2B, CTSL, IFI44L, TULP4, DPYD,
ANK3, JMY, ZFYVE16, CD274, HOXB4, SULF2, HS6ST2, ERAP2, CUX1, RPS5, STK17A, APP, SECISBP2L, IQGAP1, GNG2, RGS14, MTMR11, NOVA2, PDHX, ST3GAL1, PSD2, PODXL, TAF9B, UBR1, ESRRG,
TLE1, CLEC1B, COPB2, USP18, TRIM38, TMEM64, OSBPL3, CSAG2, ZFY, UNC5C, MAFF, IMPA1, SNX24, MGST1, GIGYF2, CYTH3, PLP1, BRAT1, TGFA, IRX1, MCAM, PMEPA1, AGO1, PDCD10, RPS8,
VPS13D, SH3PXD2B, SKIDA1, CIAO2A, LANCL3, SEC61G, MB21D2, A1BG, FTL, PPP1CC, COLGALT1, F11R, KLHL28, THRA, LIPG, RPS12, DDR1, ABCD4, PRICKLE1, FYTTD1, BPNT2, OXR1, PDGFD, NTM, HSP90AA1,
MRPL35, CILK1, CNOT6, H2AJ, LMO3, LRATD1, UBR5, DCLK1, EIF2AK1, FNBP4, TTC19, TCN2, IQGAP2, PFKFB4, PRAG1, CSRP2, PRICKLE2, STK32A, PYURF, DIO2, OCIAD2, ATP7A, RPS16, PSD3, SOSTDC1,
HOXA6, KCNN3, SERPINE2, FGFR3, YWHAQ, TUBA1C, UQCRB, KCNJ10, JOSD2, SMIM30, HOXD9, CNIH3, ADAMTS4, ACAP2, H3-3B, PCYOX1, AHNAK2, SELENBP1, SPTSSA, FNDC4, TMED4, ANP32E, NXN, SERF2, TJP1,
DPYSL2, TSTD1, ARFGEF1, USP8, RAB4A, PLAU, CCNG2, TENM1, PLXNA4, SPATA6, TBCA, LRRCC1, P4HA1, NDUFA10, SNX10, MCC, PIK3CG, FOXO3, RPSA, CSTA, SFTPA2, NFE2L3, SFXN1, RSBN1, RALA,
LRP1B, EEF1A1, IMMP1L, SKIL, MUC15, PFN2, GLI1, PGM2L1, COX19, FKBP3, C14orf132, POU3F2, HRCT1, SINHCAF, STC1, PCDH15, UNC5B, LCTL, RB1, COA1, RNF216, TUBB3, RB1CC1, RPL34, VIRMA,
MOB1A, ANK2, ADGRE5, TFAP2A, CHST11, LMCD1, MASP2, PPARGC1A, MTHFD2L, CBX3, WDR91, LAMA1, CKAP5, ACOX1, MTA1, SFMBT2, ZBTB10, EFEMP1, PRKD1, TPD52, AZIN1, KCNK1, SEC62, KLF13, CHN1,
VMP1, ZNF419, STK33, RFX7, SDK1, LZTS1, LRRC8D, NF2, BZW2, SLC6A16, MAP9, OPLAH, GDF15, SEPTIN7, ARHGAP11A, AFF2, CDC50A, CEBPG, ANKS1B, RNASET2, BDH1, CDKN1C, TMEM59, S100A10, ERRFI1,
TMX1, NFE2L1, ELFN1, ALPK1, RCC1, HOXA5, EIF4B, SOBP, COL8A1, CAVIN2, AKAP9, ID2, HOXD11, ZEB1, POLR1D, RCOR1, MEF2C, ATRX, KLHL24, NBDY, PML, CNOT8, NCOR2, SNX13, L3HYPDH,
GRB10, HMGN5, SH3BP5, PARP9, PPP2R5C, HOXD8, RPS29, PLCH1, HIF1A, RPLP1, PHF21A, CEP20, ITGB4, OSBPL5, ARMC3, FGFRL1, GNB4, PEX6, IREB2, ENY2, BCL11A, RSL24D1, FSCN1, DTD1, EFNA4,
UBL3, RAB11A, LRRC8B, RCHY1, OSGIN2, EPS15, RADIL, ABCB7, PPP1R13B, KDM5D, BLOC1S6, RPL11, TAX1BP1, TCF12, RPS27A, CLINT1, TUBGCP4, ATP6AP2, PSMB5, SCARB2, PEBP1, PLPPR4, MYH9, RPS27, GFOD1,
BTBD1, TTC3, EFNB3, ATP11B, RASGRP1, ERC2, LMO4, RTF1, GFAP, NPM1, DEPDC1B, MYEF2, MAGEA11, FOXK1, HFE, LYPD1, SPECC1, DUSP16, PTN, UQCRH, MRC2, UBE2R2, HYPK, ATG10, PDGFRA,
FLRT1, KBTBD7, RCAN3, LHFPL2, TSPAN3, CHPT1, VCAN, SOX18, PRKAR2A, GPBP1, HOXB7, GSTM3, HES6, BMPR1B, MRPS18C, RPL23, LGMN, REPIN1, PCK1, PELI1, TSC22D1, PXMP2, RBIS, YES1, RPL9,
TMEM169, EGF, PCDHA4, POLR1H, TMEM154, CYSTM1, AFF4, KDM1A, DPP8, MYL12B, PYDC1, SFRP1, TSPAN9, ZNF598, PHF14, SRI, OPN3, PGGHG, PBK, FNDC3A, ZKSCAN2, LGALS3BP, NUAK1, RUMY3, PSMC6,
YWHAG, ARL4C, PGLS, CNTN1, PCYT1A, KIAA1958, MGP, CSAG3, PRSS35, CDON, MAN1A1, RHOQ, ADAMTSL1, TRPM3, RNF139, NDUFB5, ARPP19, SCN9A, POLR2K, CD9, TRIQK, PAIP2, ZNF503, TWF2, PCDH1,
PDE1C, CBFB, ITPR1, JPT1, CCNDBP1, PRKCI, CYFIP2, MGST2, HNRNPA1, HMGB1, STK38L, SMOX, MMP16, FGF18, SLCO1B3, VEGFA, TBX15, RPL35A, MARCKSL1, MPP3, TMEM256, PIK3CA, P2RX7, PTPRD, ADGRL1,
PKN2, IRX3, UBA2, SLC12A2, IPO7, GFRA1, AKR1C1, PIGU, SCARB1, TRIM45, MAST4, SACS, TMEM135, PTPMT1, XK, ACP6, TBL1XR1, FERMT1, AK3, RPS20, SCRN1, DBN1, SMC4, SLC25A5, TMEM244,
CRYZ, MARK3, JADE2, BCL3, CFH, RIPK2, TTYH3, PCDH20, FRAS1, CAMK2D, HES7, LRFN4, NIPSNAP1, SSBP2, RPIA, AZGP1, DNAAF19, BRF2, PIGY, HOXC9, TNRC18, TMTC2, NUDCD2, GOLGA8B, MMP2,
PLAAT1, RUMY1, RBM15, STON1-GTF2A1L, ARL6IP5, BICD1, ARL4A, ABCC1, LPAR4, TRIM9, RSPH10B2, NAA38, IL13RA2, CELF1, PAPOLA, MYCL, LAMP2, KCNG1, AMACR, LIMCH1, RPL38, FOXF2, CDC42EP4, CKB, CACNA2D1,
SKIC8, FOXN3, CAPN12, EIF4A2, AUTS2, AP1AR, RDH11, RGS17, RARB, NOC2L, JARID2, TRIB1, CENPE, CTSB, ADD2, PLEKHA7, GALNTL6, PLEKHF1, FAM43A, DACH1, HOXD10, ASB1, ATP5F1E, RPL13A, NRIP1,
SULT1A1, HACD3, BCHE, KDM6B, COX7A2L, TOMM20, FERMT2, DACT1, PMS2, RPL36AL, SDR39U1, ARHGAP12, EIF3E, CRYAB, GSTP1, SHROOM3, CDH19, TLN2, NIPAL3, PIK3R1, TNKS, RPL18, SYNM, PYGL, PRDM16,
SELENOF, GMFB, KLF4, TMEM200C, EFR3A, DPYSL3, CREB5, PPA1, NACAD, KSR2, CDH15, RPL30, CX3CL1, MOCOS, BTN3A3, CDC42EP3, RSRC2, COX5A, ODF2L, CCDC33, ZNF592, DEPP1, SPOCK1, PTPRF, FZD9,
CD44, SHROOM4, RBMY1J, CENPA, SOX11, EFNA1, RASSF2, LGALS3, DLG1, DENND6A, SACK1D, LYPD6, PSME4, MFN1, SOX21, H4C15, GSTM4, SMIM20, SLC6A8, FKBP9, DCAF7, RPS3A, FBXO3, PDLIM4, S100Z,
INTS8, TOX3, TCF7L2, CCNG1, LRCH2, PLCD3, SORL1, PLD4, STRA6, KIAA1191, NT5C3A, NUP160, GTF2B, HOXA1, AZIN2, SEMA3B, CMTM3, SLC35D2, SMIM15, RWDD3, GPD1L, HNRNPUL1, LTA4H, RPS10-NUDT3, EIF4G1,
PTPRB, GAS7, MIB1, HDAC9, BHLHE40, RFC3, CTNNB1, GPM6A, GOLIM4, LRP6, EZR, DNM3, SFRP4, KIAA1217, RPS9, TCIM, HOXA10, BRWD1, DIP2B, CCNB1, BACE2, RPL4, RAD21, DOK6, TBC1D9,
PPP2R5E, MFSD2A, GASK1B, BTC, TTC39B, COPS8, SLC19A1, PDE8A, GLIPR2, POTEF, KIAA0825, PCOLCE2, TMSB4X, FOXO1, EPDR1, NR2E1, ABHD18, ADGRG1, RGPD5, NEBL, HMGN4, P4HA2, SOX5, NKAIN3, TMEM106B,
CXADR, RCN1, NPAS3, PTPRJ, SGCB, PLSCR3, SORBS1, DYNLT2B, IMPA2, PCNP, GUCY1A2, ZNF772, TBC1D9B, ZBTB20, SNX5, CSAG1, KYAT1, ZNF766, ALDH1A3, MED12L, STX16, RPL18A, SOCS4, TSPAN17, FAM20C,
HOXC13, COL9A3, ESD, GPR153, TRIM4, TOMM7, TMED10, ANGPT1, PCDH17, LYPLA1, SRPX, HNMT, CTDSPL2, MSI2, ADAM19, GLI3, PANK3, DYNLT3, HDAC4, LAPTM4B, SERPINA5, SERPINE1, RORB, POLR2H, ERBIN,
CCNB1IP1, GTF2F2, EIF1AY, CRTAP, PTPRR, DUSP14, RPL21, FBXO16, CSNK1A1, SYTL5, PITRM1, SOX2, FDFT1, OSBPL10, PLOD1, RABAC1, DAAM1, TAF7, COL27A1, YBX1, SUN1, ELOVL6, ZNF25, PPP1R14C, MAML2,
MEMO1, NEFL, HSPA9, SAMD5, PM20D1, RNF144A, GSKIP, THRB, GXYLT2, PPFIA2, AHCYL1, NDUFS3, DTNA, SLC16A4, IGF2BP2, PRKAR1A, CLK3, TNFSF10, EBPL, EIF4E, CADM2, USP22, HSD17B12, NAP1L1, EXTL1,
SLC38A1, ASPHD2, SUGP2, MSL1, DAPK2, FAM3C, ARRDC4, VOPP1, RAB31, ELOVL5, GPAT3, ZFP82, SLC2A1, RGS16, ADAM10, MID1IP1, CFAP263, AGPAT4, TUBA1A, MCUB, BOLA2B, FASN, GFPT2, TRIB2, USP46,
DEMA1, IGSF8, FXR1, KLF10, KIF26B, IL17RD, CAMLG, HMGCR, ARL6IP1, DDIT4, POLR3G, AMOT, ITM2B, MAGEF1, DCXR, JAKMIP2, GLYAT, KCNN4, KDM7A, CD24, POPDC1, SEMA3C, IL7R, CTNND2, AKR1C3,
MAP1B, NFATC1, SERINC5, EPHA4, KIF20A, PTPN12, CHRM3, ETFA, NXPE3, HIP1, SHTN1, MAGEA12, PRSS12, DLGAP1, POC1B, SCAMP1, SIPA1L2, CHST12, SYT12, MAPT, FBRSL1, SNX27, FANCF, KPNA4, DLGAP5,
RPL5, AIF1L, TMCC2, TLE3, ACACA, LOXL4, BST2, LAYN, FAM169A, MAT2B, HDDC3, HEY1, CCNI, PPP1CB, CHST2, IGFBP2, PCDH10, TANC2, CHLSN, LRIG3, MRGBP, LSM5, BDH2, RPS4Y1, SRR,
SH3BGRL, WSCD1, INSIG1, PIPOX, COL14A1, IRF2BP2, SARAF, DCUN1D1, AGPS, GUCY1B1, B4GALT3, PJA2, TMEM65, PPP2R2B, YWHAE, NCBP2, PHYHIPL, APOOL, EYA1, CCDC181, NIPSNAP2, AGPAT5, EEIG1, POLR2M, ITPK1,
PXK, XRCC5, HS3ST3A1, RMND5A, CCDC34, SSR2, TNNT1, RUNX1T1, PRDX1, RGMA, ARF4, CHST3, ATP5MC3, SOX4, EEF2, TCFL5, GBP2, LIX1L, CFI, P3H4, IGSF3, ISCA2, DDX3Y, FEZ2, COPS2,
NCAM1, LBR, MANBA, GNG7, CHD4, SULF1, NLN, ZNF853, DBNDD1, TRIM26, GSDMD, GPM6B, CCDC88C, XXYLT1, AGAP1, ARL16, TNFRSF19, RPS23, NDUFC1, PNRC1, NAT14, RNASE1, SH3GL3, IDS, CCT6A,
ARFIP1, RNF7, UBE2S, UTY, DEPDC1, IL18, TAF1D, EIF3B, ABCA13, HEPH, NDRG4, IL1RAP, HOXA3, RAPGEF5, ADH5, MIMS2, SYBU, BTBD3, ST6GAL1, ADARB1, PRR5L, BRWD3, RTN1, FAM162A, SLC30A3,
EPHA3, AFDN, PARD6G, PDE4B, EIF3K, FIBCD1, TPT1, KCTD3, NDUFAB1, ABCC3, PTPRN2, ANKFY1, C5orf46, STK25, SLC38A3, CPA6, EXT2, SEC24A, GBP5, ZSWIM7, ELMOD1, CYRIB, CNIH1, ZNF516, WNT6,
COX7C, RPL36, SNAPC3, GPC4, HR, FAM227B, KLC1, PRKAR2B, STOX2, LNPEP, HOMER1, ITGA6, CD109, MAP3K4, SALL3, GLCCI1, RFX3, ERMP1, HS3ST1, JUN, FNBP1L, MTDH, RPLP0, ZNF608, C8orf76,
POU3F4, TRIM24, B4GALNT4, RPS6, SMIM26, SPARC, BRINP3, EIF3J, NACC2, MOGAT2, EXD2, PDGFC, ANTXR1, HOXC6, S100A6, ATF7IP, SLC4A7, PHEX, RCAN1, TATDN1, MPZ, KDM5B, UGT8, NDFIP1, PPP4R3B,
HOXB3, RPLP2, GABRA3, FAM8A1, NIM1K, FLRT3, MMP14, PPP1R21, LDB2, SLC35F1, FMC1-LUC7L2, RPL37A, SLC29A4, RETSAT, EXOC5, GSAP, GPRC5B, ADGRL3, DOCK6, CRYL1, NR2F1, ONECUT2, ACVR1B, GID8, SNX3,
CDH4, UBTD2, UBXN7, HOMER2, IFI44, ARRDC3, SEMA3A, EIF3M, PDHA1, LMNB2, KATNAL1, SNRPD2, JPH1, MTAP, IFTAP, PGK1, ANKRD27, PTPRH, SCRG1, GNAS, RHOJ, RNF130, SCD, ARSK, HOXA2,
PSME1, SORBS2, TRIM2, TBC1D16, DCAF5, SEC11A, PHF21B, KTN1, IPCEF1, KBTBD2, ID1, SEC23A, ZNF585A, FURIN, NOL4L, SEMA4D, MKRN1, RRAGA, RNF217, NRAS, ARMH4, UFM1, HOXB5, DCP2, ITGA4,
ABCD3, VLDLR, MCOLN2, PIM3, NAP1L2, ARL2BP, RNF145, SORD, NRCAM, TMED5, NES, UBE2G1, RPAIN, SDC1, COX6C, MYC, PCLAF, TANC1, CORO1A, HMGN1, CEP112, DCPS, MYL12A, CRYZL1, TTLL4,
DLEC1, DECR1, SYNE2, KAZN, FRRS1, PIK3IP1, S100B, TRIM36, PHKA1, HAS2, TOM1L2, HOOK3, TOP1MT, ERICH2, NUDT4B, LOC102724023, CD164, AGPAT2, SLC22A23, KLHL13, SLFN5, ECM2, SLC2A12, ARHGEF3, FRMD3,
PRPF38B, DUT, ATP5F1B, ZNF226, HSPB1, GADD45B, NRDE2, SALL1, LIMK1, MDH2, LTBP3, CLDND1, GOLGA3, CAPRIN1, HIGD1A, PLEKHB1, HJURP, ZFAND6, TXNDC5, ARIH1, HMGB2, IL20RB, IARS2, CACHD1, SESN3,
RBMS1, FER1L6, LARP6, NEDD9, CPT1A, SDHC, HSPA1B, RCAN2, BAMBI, HMMR, JAM3, SEPTIN2, LDLRAD3, LSM14A, SLCO5A1, ANXA5, IQCJ-SCHIP1, METAP2, EIF2B5, TET1, NEDD4, GAP43, TNK2, LTBP1, KPNA2,
CD276, SDHB, SLC25A6, CELF2, SAMD11, B3GNT5, EHF, TNFSF12, TTC14, SOX9, MGAT4B, PYGB, DHRS3, JKAMP, ADAMTS15, GCNT2, SEMA4B, ADAM23, GATM, PLEKHH2, KCNMB4, FRMD5, PDS5B, C1QBP, PAFAH1B1,
RPL19

Down-regulated or lower (1369):
AAK1, AARS1, AATF, ABCC4, ABCF1, ABCG2, ABHD12, ABHD13, ABLIM3, ACAA2, ACKR4, ACO1, ACOT9, ACSS3, ACTG2, ACTRT3, ADAM29, ADAMTS1, ADAMTS12, ADAMTS2, ADAMTS5, ADAMTS6, ADAT1, ADGRL4, ADM2,
ADORA2A, ADRB1, ADSL, AEBP1, AFAP1L1, AFF3, AGFG2, AGMAT, AHI1, AHR, AHRR, AK1, AK2, ALCAM, ALDH1B1, ALDH5A1, ALG10B, ALG11, ALX4, AMDHD2, AMOTL1, AMPD3, ANAPC7, ANK1, ANKRD10,
ANKRD11, ANKRD18A, ANKRD18B, ANKRD28, ANKRD30B, ANKRD44, ANKRD52, ANKRD9, ANOS1, ANP32B, ANXA6, AOX1, AP3D1, AP3M1, AP5B1, AP5S1, APBB1, APEX2, APLF, APLP2, APOBEC4, APOL6, ARAP2, AREG, ARGLU1,
ARHGAP23, ARHGAP24, ARHGAP6, ARHGEF17, ARHGEF18, ARHGEF19, ARHGEF28, ARHGEF7, ARHGEF9, ARL10, ARL17B, ARL3, ARL4D, ARMC9, ARMCX1, ARMCX2, ARMCX3, ARPIN-AP3S2, ARRB1, ARSA, ARSI, ASAH1, ASB6, ASDURF, ASNS,
ASPH, ASRGL1, ATAD2, ATAD5, ATN1, ATOH8, ATP11A, ATP8B1, ATRNL1, AXL, B3GALNT1, BAG2, BAHCC1, BAIAP2L1, BAIAP3, BAK1, BASP1, BCL2, BCL9L, BCLAF1, BCOR, BCR, BDNF, BEST1, BEX2,
BEX4, BGN, BICC1, BIK, BIRC3, BLOC1S2, BLOC1S5, BMP2, BMS1, BOD1L1, BOLA1, BOLA2-SMG1P6, BRCA1, BRD7, BRIP1, BRME1, BRPF3, BUB3, C11orf58, C11orf87, C19orf25, C19orf38, C1D, C1orf35, C1QTNF5,
C1R, C1RL, C2CD2L, C5, C6orf132, CA12, CABLES1, CACNA1C, CACUL1, CAMTA2, CAPN2, CARS2, CASP2, CASP8AP2, CAV2, CAVIN1, CAVIN3, CBX5, CBX6, CCBE1, CCDC107, CCDC148, CCDC15, CCDC152, CCDC171,
CCDC93, CCNE1, CCNE2, CCNL2, CCNYL1, CD2BP2, CD34, CD55, CD63, CD82, CDC16, CDC37, CDC6, CDCP1, CDH13, CDH6, CDH8, CDIP1, CDK11B, CDK16, CDK4, CDK5RAP2, CDKL2, CDKN2A, CDKN2B,
CDKN2C, CDPF1, CDSN, CDT1, CELSR1, CELSR3, CENPB, CENPI, CENPK, CENPV, CEP162, CEP250, CEP295, CEP55, CEP78, CFAP184, CFAP92, CGAS, CHAF1A, CHAMP1, CHCHD10, CHFR, CHKA, CHML, CHMP1A,
CHMP4B, CHRDL1, CIB2, CIMAP1B, CIMIP2A, CISD1, CISD3, CITED2, CKAP2, CLCN5, CLCN7, CLDN1, CLDN11, CLIP3, CLMP, CLN5, CLSPN, CLSTN3, CMSS1, CNKSR3, CNOT1, CNTN6, COA7, COG2, COG8,
COL1A1, COL3A1, COL4A1, COL4A2, COL4A5, COL5A2, COL6A3, COPS6, COPZ2, COX20, CPA4, CPE, CPEB2, CPNE7, CPNE8, CPZ, CREB3L1, CREBZF, CRYBG2, CRYBG3, CSNK1E, CSNK2A2, CSNK2B, CSPG4, CSTF2,
CTNNAL1, CTPS1, CTR9, CTRL, CTSF, CTSZ, CUL4A, CUL4B, CUTA, CXCL12, CXCL5, CYB5A, CYB5B, CYB5R3, CYB5R5, CYLD, CYP1B1, CYP20A1, CYP21A2, CYP51A1, DAAM2, DAB2, DAPK1, DCAF16, DCAF17,
DCLRE1C, DDA1, DDI2, DDR2, DDRGK1, DDTL, DDX17, DDX19A, DDX19B, DDX27, DDX28, DDX3X, DDX46, DDX49, DDX52, DDX56, DDX59, DEK, DENND1A, DENND2D, DENND3, DGAT2, DGCR8, DGKE, DGKI,
DHFR, DHX34, DIAPH2, DIAPH3, DIS3, DISP2, DKK2, DKK3, DLC1, DMTF1, DNAAF11, DNAJA1, DNAJB12, DNAJC1, DNAJC13, DNAJC17, DNAJC25, DNAJC5, DNAJC7, DNAJC9, DNM1L, DNMT1, DOC2A, DOCK10, DOCK2,
DOCK3, DOCK5, DPCD, DPEP2, DPEP3, DPF2, DPM2, DPP9, DRAP1, DSC3, DSG2, DSN1, DSPP, DST, DSTN, DTL, DTNBP1, DTX3, DUS4L-BCAP29, DUSP3, DUSP4, DYNC2H1, DYNLL2, DYSF, DZIP1,
E2F1, E2F7, EBF2, EBNA1BP2, ECHDC2, EDNRA, EEF2KMT, EFEMP2, EFHD2, EFS, EGFR, EHD1, EHD2, EHD3, EID3, EIF2B3, EIF2S2, EIF3A, EIF3C, EIF3CL, EIF3F, EIF6, ELP2, ELP6, EMB,
EMG1, EMP2, ENKD1, ENO2, ENTPD1, ENTPD6, EPAS1, EPB41, EPB41L4B, EPG5, EPHA5, EPS8, EPS8L2, ERC1, ERCC6, ERCC6L2, ESS2, EVC, EXO1, EXOC3, EXOSC2, EXOSC6, EXPH5, EXT1, FABP5,
FAF1, FAHD1, FAM107B, FAM110B, FAM111A, FAM111B, FAM181B, FAM204A, FAM217B, FAM47E-STBD1, FAM53A, FANCA, FANCB, FAR2, FASN, FBLIM1, FBLN1, FBLN2, FBLN7, FBN2, FBXL3, FBXO4, FBXO9, FDX2, FEM1C,
FERRY3, FGD4, FGF1, FGF14, FHL2, FIGNL1, FKBP15, FKBP4, FKBP5, FLII, FLNC, FLVCR2, FLYWCH1, FMNL3, FN1, FNBP1, FNDC10, FOXC2, FOXD1, FOXL2, FOXP2, FOXP3, FOXRED2, FRMD4A, FST,
FSTL1, FTH1, FTSJ1, FTSJ3, FUOM, FUS, FZD2, GABPB2, GADD45A, GAL3ST3, GALNT1, GALNT14, GALNT3, GAREM1, GATA6, GBA1, GCLM, GDF6, GFER, GGA2, GGCX, GHITM, GINS1, GINS2, GLI2,
GLIPR1, GLIS1, GLTP, GM2A, GMNN, GNL1, GOLGA8A, GOLGA8B, GOLT1A, GPANK1, GPATCH4, GPHRA, GPR176, GPR85, GPRC5A, GPX3, GPX7, GRAMD1B, GRB14, GREM1, GRIN2A, GRIPAP1, GRPEL1, GTF2F1, GTF3C4,
GTPBP8, GYPC, H2BC4, HAGH, HAND2, HAUS1, HBEGF, HCCS, HELLS, HERC2, HHEX, HHIP, HIF1AN, HIRIP3, HLA-A, HLA-B, HLA-C, HMX2, HNRNPH2, HNRNPR, HPDL, HPS1, HPS5, HTATIP2, HTR1B,
HTRA2, HYCC1, HYI, ICAM1, IDH2, IFFO1, IFT56, IGF2BP1, IGFBP1, IGFBP3, IGFBP4, IL17RA, IL23A, IL26, IL32, IL4R, IL6, INA, ING1, ING3, INHBA, IPO5, IPO9, IRAG1, IRAG2,
IRF1, IRS2, IRX2, IRX5, ISG20L2, ITGA1, ITGA11, ITGB3BP, ITGBL1, ITPRIP, IWS1, JAK2, JMJD4, JPH2, JPT2, JRK, KATNAL2, KBTBD11, KCNS1, KCNT2, KCTD16, KCTD20, KDM5A, KDSR, KHSRP,
KIAA1671, KIF16B, KIF3B, KIFBP, KITLG, KLF12, KLF2, KLHL23, KLHL35, KLHL4, KLHL42, KLHL5, KLRB1, KMT5B, KPNB1, KRABD3, KRABD4, KRT17, KRT32, L3MBTL2, LACC1, LAMA4, LAMB3, LAMC1, LAMP1,
LCOR, LDHA, LDHB, LDLRAD2, LHX4, LIG4, LIMD2, LMF2, LMNTD1, LMO7, LMOD1, LOC102724560, LOXL2, LPAR1, LRIF1, LRRC34, LRRC47, LRRC58, LRRC59, LRRC8C, LRRFIP2, LSMEM2, LUC7L3, LUZP1, LY6E,
LY6K, LYRM2, LYRM7, M6PR, MACF1, MAGED4, MAGED4B, MANBAL, MAP1LC3A, MAP2K7, MAP3K20, MAP3K3, MAP7D3, MAPRE2, MARCHF6, MARVELD2, MATCAP1, MAVS, MBD4, MBNL1, MCAT, MCM10, MCM3, MCM4, MCM5,
MCM6, MCM8, MCTS1, MCU, MDC1, MEA1, MED22, MEF2A, MEGF6, MEIOB, MEOX2, METTL1, METTL21A, METTL6, MGA, MGLL, MGMT, MICAL2, MICALL1, MICU1, MID2, MIURF, MLPH, MLXIPL, MMGT1,
MMP1, MMP12, MMS22L, MNMIP1, MNS1, MOCS1, MOK, MON1B, MORC4, MRE11, MRFAP1L1, MRNIP, MRPL17, MRPL51, MRPS16, MRPS25, MRTO4, MSH2, MSH6, MSL3, MSL3B, MSRB3, MT1E, MTARC2, MTCH1,
MTMR1, MUSK, MXRA8, MYCBP2, MYL9, MYO1B, MYOCD, MYOF, MYPN, NAA40, NABP1, NAGK, NALF1, NANOS1, NANS, NAP1L4, NARS1, NCAPH2, NCOA7, NDUFA9, NDUFB11, NDUFS1, NEDD1, NEDD4L, NEFH,
NEK7, NELFE, NETO1, NETO2, NEURL2, NEXN, NF1, NFATC2IP, NFATC3, NFATC4, NGF, NHSL2, NIBAN1, NID2, NINL, NKPD1, NKX2-6, NKX3-1, NLRP10, NMNAT2, NMRAL1, NMT2, NOL12, NOL4, NOL7,
NOM1, NOP56, NOP58, NOTCH3, NOVA1, NPEPL1, NPRL3, NPTX1, NPTX2, NQO1, NR0B1, NRIP3, NRP1, NRXN3, NSD1, NSD2, NSFL1C, NSUN5, NT5C2, NTMT1, NTPCR, NUB1, NUDC, NUDT11, NUP50,
NUP85, NUP98, NXPH2, NXPH3, OBI1, OGFOD1, OR2AG2, OTUD5, OXCT1, P3H2, PA2G4, PAGR1, PAK1IP1, PALM2AKAP2, PAMR1, PAPSS2, PAQR4, PARD3B, PARP8, PARVA, PARVB, PAWR, PAX3, PAX6, PBDC1,
PCBD1, PCDHB16, PCDHGA5, PDAP1, PDCD4, PDE3A, PDE4DIP, PDGFB, PDGFRB, PDLIM1, PDLIM5, PDRG1, PER3, PERP, PET117, PEX26, PGAP1, PGAP4, PGP, PGR, PHACTR2, PHF11, PHIP, PHLDA2, PHLDA3,
PHLDB2, PHRF1, PI4K2A, PIBF1, PICK1, PIEZO2, PIGL, PIGT, PIH1D2, PIK3C2A, PIK3C3, PKDREJ, PKIG, PKNOX2, PKP4, PLAAT3, PLAC8, PLCB4, PLEKHA5, PLEKHG4, PLIN2, PLK2, PLP2, PLPP4, PLSCR4,
PLTP, PMEPA1, PNMA2, PNPLA2, PNPLA4, POC1A, POGLUT1, POGLUT3, POLA1, POLA2, POLD3, POLE3, POLR1G, POLR2E, POLR2F, POLR2L, POLR3C, POP5, POU2F2, POU4F1, PPARG, PPIC, PPIF, PPM1H, PPP1R12A,
PPP1R12B, PPP1R15A, PPP1R3D, PPP2R3C, PQBP1, PRDM11, PRDM8, PRELID3B, PRICKLE3, PRIMPOL, PROB1, PRPF19, PRPF4, PRRX1, PRXL2A, PSMB9, PSMC3IP, PSME3, PSME3IP1, PSMF1, PTCD1, PTEN, PTER, PTGDR2, PTGES2,
PTGR1, PTP4A1, PTP4A2, PTPMT1, PTPN1, PTPN13, PTPN14, PTPN18, PTPN3, PTPRM, PTX3, PUDP, PWWP3A, PXDN, PYROXD1, QNG1, QPCT, QSOX1, RAB11FIP1, RAB11FIP2, RAB19, RAB27B, RAB29, RAB33A, RAB33B,
RAB36, RAB3B, RAB42, RABL6, RAD18, RAD23B, RAD50, RAD51, RAD51AP1, RAD51D, RALY, RANBP1, RANBP17, RANGAP1, RARRES1, RASEF, RASL10B, RBBP8, RBFA, RBFOX2, RBL1, RBM10, RBM15, RBM26, RBP7,
RCAN2, RCCD1, RECQL, REEP3, RELN, REPS1, RFLNB, RFTN1, RGPD1, RGS4, RHBDD1, RHBDL3, RIBC2, RIMBP3B, RIN1, RIN3, RIOK3, RNASEH1, RNASEH2A, RNASEH2B, RND3, RNF121, RNF141, RNF144B, RNF152,
RNF157, RNF20, RNF212, RNF32, RPP25, RPS24, RPS26, RPS27L, RPS6KA2, RPS6KA6, RRAD, RRAGC, RRBP1, RRM1, RRM2, RRP12, RRP15, RRP7A, RSPH9, RTF2, RTL10, RTL5, RTL8B, RXRA, S100A9,
SAFB2, SAMD12, SAPCD1, SAYSD1, SBF1, SCN3A, SCN8A, SEC14L3, SECTM1, SEMA3D, SEMA5A, SEPTIN10, SERHL2, SERINC2, SERP2, SERPINB8, SESN2, SET, SETD6, SEZ6L2, SF3B3, SFMBT1, SFPQ, SFXN2, SFXN4,
SGK1, SHISA2, SHISA4, SHISAL1, SIGLEC15, SLA2, SLC10A4, SLC16A14, SLC16A7, SLC1A4, SLC25A17, SLC25A23, SLC25A27, SLC27A4, SLC28A3, SLC2A11, SLC2A13, SLC35D4, SLC35H1, SLC38A1, SLC38A7, SLC39A5, SLC40A1, SLC43A3, SLC4A4,
SLC66A2, SLC6A15, SLC7A14, SLC8A1, SLC9A7, SLC9D1, SLCO1B1, SLK, SMAD2, SMARCA2, SMARCB1, SMC1A, SMC1B, SMC3, SMIM10, SMIM14, SMIM35, SNAP29, SNCA, SND1, SNRNP48, SNRPD3, SNRPN, SNU13, SNX33,
SOWAHC, SP100, SP140L, SP8, SPACA9, SPAG9, SPATA33, SPECC1L, SPNS1, SPOCD1, SPOUT1, SPRYD3, SPRYD4, SPX, SQSTM1, SRGAP1, SRGN, SRP14, SRRT, SRSF3, SRSF6, SSB, SSBP1, SSH1, SSRP1,
ST13, ST6GALNAC3, STAT1, STAT6, STC2, STK24, STK38, STS, STXBP1, SUGT1, SULT1A3, SURF6, SUSD1, SUSD5, SUZ12, SVEP1, SYAP1, SYCE1L, SYCP2, SYNE3, SYNJ2, SYS1, SYT10, SYT14, SYT15B,
SYTL4, TACC2, TADA2A, TAF11, TAF7L, TAGLN, TAPBPL, TARS1, TBC1D2, TBC1D24, TBL1X, TBR1, TBX18, TCEAL1, TCEAL4, TCEAL6, TCEAL8, TCEAL9, TCF19, TCF20, TCF7, TCHP, TCTA, TDRD12, TDRD3,
TDRP, TEC, TEDC1, TES, TESK2, TEX15, TEX30, TFPI, TFPI2, TGFB1I1, TGFB2, TGFBR3, TGFBR3L, THAP3, THAP7, THBS1, THOC5, THOP1, TIMM13, TIMM8B, TJP2, TK2, TLCD5, TLE4, TLK1,
TLN1, TLX2, TMBIM4, TMBIM6, TMEFF2, TMEM108, TMEM14B, TMEM156, TMEM17, TMEM18, TMEM217, TMEM237, TMEM245, TMEM255B, TMEM40, TMEM47, TMEM97, TMT1B, TNFAIP3, TNFRSF10D, TNFRSF11A, TNIP1, TOLLIP, TOP2A, TOP3A,
TPCN1, TPD52L1, TPI1, TPM1, TPM2, TPM4, TPP2, TPRA1, TPRG1L, TRABD2A, TRAF1, TRAM2, TRAPPC2L, TRAPPC4, TRERF1, TRHDE, TRIM25, TRIM56, TRIM58, TRIO, TRIOBP, TRIP12, TRMT10B, TRMT2A, TRMT61A,
TRPC4, TRPC6, TSC1, TSHZ3, TSPAN18, TSPAN2, TSR2, TTC9, TTF1, TTPAL, TUBGCP2, TUBGCP3, TULP3, TUSC1, TWIST2, TWNK, TXLNA, TXN2, TXNRD1, TYSND1, UBAC2, UBE2E1, UBE2J2, UBE2Z, UBE3A,
UBIAD1, UBTF, UBXN11, UCHL3, UFD1, UGCG, UGDH, UGGT1, UGGT2, ULBP1, UMPS, UPF3A, UPF3B, UQCC5, URM1, USP1, USP11, USP27X, USP40, USP47, USP9X, UTP11, VAMP1, VASN, VCAM1,
VCL, VGLL3, VPS13A, VPS36, VPS4A, VPS4B, VRK2, VSIR, VTA1, WAPL, WASF2, WASHC2A, WASHC2C, WBP11, WDR1, WDR13, WDR75, WNK1, WNK3, WTAP, XPC, XRCC2, XRCC6, XRN2, XYLT1,
YWHAB, YWHAH, ZBED11, ZBTB38, ZC3H15, ZC3H18, ZC4H2, ZCWPW1, ZDHHC14, ZDHHC6, ZEB2, ZFAND4, ZFHX3, ZFHX4, ZFP91, ZGLP1, ZIC1, ZIC4, ZMAT1, ZNF214, ZNF215, ZNF253, ZNF280B, ZNF331, ZNF33A,
ZNF33B, ZNF346, ZNF354C, ZNF367, ZNF37A, ZNF397, ZNF469, ZNF518B, ZNF541, ZNF629, ZNF695, ZNF717, ZNF736, ZNF747, ZNF785, ZNFX1, ZSCAN12, ZWINT, ZYG11A

Gene set: GSE102505 1 V 0 TUNICAMYCIN HUMAN
Study: GSE102505
